# Up-regulated Genes In Friedreich Ataxia Vs Control Fibroblasts GSE104288

Organism: Mus musculus
Source: Enrichr library HDSigDB Mouse 2021
Set type: gene signatures collected for Huntington's disease research
Resource: https://www.hdinhd.org/

Genes (984):
A4galt, Abca1, Abca13, Abcb4, Abcd2, Abhd2, Acadl, Acp7, Acsbg1, Acsm5, Actr3b, Adam21, Adam22, Adamdec1, Adamts12, Adamts17, Adcy1, Adcy10, Adcy8, Adcyap1r1, Adgrg1, Adh4, Adh7, Adrb2, Adtrp,
Aebp1, Afap1l1, Agt, Airn, Ak4, Akap3, Aldh1a2, Aldh1a3, Alk, Alox12, Alx1, Amdhd1, Ampd3, Angptl4, Ank2, Ankrd6, Ankrd61, Ankrd9, Anks1b, Anln, Anpep, Aoc1l1, Ap1m1, Apln, Apod,
Aqp1, Aqp9, Arap2, Arhgap1, Arhgap11a, Arhgap19, Arhgef26, Arhgef39, Arid1a, Arl4c, Arl6ip1, Arsb, Art3, Asf1b, Aspa, Aspm, Astn1, Atad2, Atad5, Atf7, Atl1, Atp8b4, Atrnl1, Aunip, Aurka,
Aurkb, Auts2, B4galt5, B4galt6, Baiap2l2, Bbox1, Bche, Bcl2l12, Bcl2l15, Bcl6b, Bhlhe22, Bhlhe40, Bicdl2, Birc5, Blm, Bmpr1b, Bora, Brca1, Brca2, Bri3bp, Brinp2, Bub1, Bub1b, C2, C2cd3,
C3, Cables2, Cacna1g, Calb2, Camk1d, Card6, Carmil2, Casp12, Casp2, Castor2, Cavin4, Cbx5, Ccbe1, Ccdc138, Ccdc15, Ccdc150, Ccdc18, Ccdc77, Ccdc87, Ccin, Ccl11, Ccl2, Ccl28, Ccl5, Ccl8,
Ccn4, Ccn5, Ccna2, Ccnb1, Ccnb2, Ccnd1, Ccne2, Ccnf, Cd14, Cd163, Cd36, Cd79b, Cdc20, Cdc25a, Cdc25c, Cdc45, Cdc6, Cdc7, Cdca2, Cdca3, Cdca4, Cdca5, Cdca8, Cdcp1, Cdh5,
Cdk1, Cdk2, Cdkn3, Cdon, Cdr1, Cds1, Cdt1, Celf2, Cenpa, Cenpe, Cenpf, Cenph, Cenpi, Cenpk, Cenpl, Cenpm, Cenpn, Cenpo, Cenpp, Cenpu, Cenpw, Cep128, Cep152, Cep295nl, Cep55,
Cep72, Cfap54, Cfd, Cfhr4, Cgnl1, Chaf1a, Chaf1b, Chtf18, Cic, Cimip2a, Cip2a, Cit, Cited1, Ckap2, Ckap2l, Ckmt2, Cks1b, Cks2, Clca2, Clec12a, Clec12b, Clec1a, Clec1b, Clgn, Clic5,
Clic6, Clmn, Cln6, Clspn, Cmip, Cmpk2, Cnih3, Cnnm1, Cnot3, Cntn1, Cntn6, Col13a1, Col17a1, Coro2b, Cp, Cpap, Cpb1, Cpe, Cpeb1, Cpne4, Cpvl, Cpxm1, Creb3l2, Crispld1, Crym,
Csf1, Csf1r, Csgalnact1, Csrnp3, Ctsk, Ctsl, Ctss, Cxcl3, Cxcl5, Cygb, Cyp19a1, Cyp26b1, Cyp7b1, Cyyr1, Dab2ip, Dbf4, Dcaf12l1, Dcaf12l2, Dcaf4, Dcbld2, Dclk1, Dclre1b, Ddi1, Ddi2, Ddias,
Ddit4l, Ddx39a, Ddx43, Depdc1b, Dhfr, Diaph3, Dlg2, Dlgap5, Dmbt1, Dnah6, Dnajc9, Dnmt1, Dnmt3b, Dock4, Draxin, Dscc1, Dsg2, Dsg3, Dsn1, Dtl, Dusp6, E2f1, E2f2, E2f7, E2f8,
Eaf2, Ect2, Eda, Ednrb, Efhc2, Efr3b, Egfr, Eif4ebp2, Elapor2, Elovl3, Eme1, En1, Enc1, Eng, Enho, Enox1, Enpp4, Entpd3, Entpd7, Epb41l4a, Epdr1, Ephx1, Ercc6l, Esco2, Esm1,
Espl1, Esr1, Etv4, Etv5, Evi2, Exo1, Exph5, Eya4, Faap24, Fabp3, Fam110a, Fam124a, Fam180a, Fam184a, Fam216b, Fam228a, Fam3c, Fam72a, Fanca, Fancd2, Fancg, Fanci, Fancm, Fasn, Fat2,
Fbln1, Fbxo43, Fbxo48, Fbxo5, Fen1, Fgd5, Fgf12, Fgf18, Fhit, Flg2, Fmod, Folr2, Fosl1, Foxm1, Foxp2, Frk, Frmpd3, Frrs1, Frrs1l, Fsd2, Fsip2, Fyb2, Fzd3, Gadd45g, Gal,
Gas2l3, Gas7, Gca, Gcnt3, Gdnf, Gen1, Ghr, Gins1, Gins2, Gins3, Gins4, Gli3, Gm773, Gmnn, Gpc3, Gper1, Gpnmb, Gpr137c, Gpr18, Gpr19, Gpr22, Gpr3, Gpr52, Gpr55, Gpr68,
Gpr82, Gprin1, Gpx3, Greb1, Grem2, Grip2, Grm1, Grm3, Gsdmc4, Gtse1, H2ax, H2bc12, H2bc14, H2bc15, H2bc18, H2bc21, H2bc6, Hao2, Haspin, Haus6, Haus8, Hcfc1, Heg1, Hells, Hephl1,
Herc6, Hfm1, Hipk2, Hjurp, Hkdc1, Hlf, Hmcn1, Hmgb3, Hmmr, Hoxb3, Hoxb4, Hoxb5, Hoxb6, Hoxc5, Hoxc8, Hrk, Hrob, Hs3st5, Hspa12b, Htr2a, Htra1, Hyal1, Hyls1, Ifi27l2b, Ifnlr1,
Igfbp2, Igsf6, Ikzf4, Il13ra2, Il16, Il1rl1, Il1rn, Il21r, Il22ra1, Il31ra, Il4i1, Incenp, Insyn2a, Iqgap3, Irak1, Irx6, Ism1, Itga2, Itga9, Itgb3, Itgb5, Itgb6, Itpkb, Itpr3, Itpripl1,
Jade2, Jam2, Jcad, Kank1, Kank4, Kcna3, Kcnc4, Kcng2, Kcnj13, Kcnj15, Kcnj6, Kcnmb2, Kcnq3, Kctd12, Kdf1, Kdm4d, Kdr, Kif11, Kif14, Kif15, Kif18a, Kif18b, Kif20a, Kif20b, Kif21a,
Kif22, Kif23, Kif24, Kif2c, Kifc5b, Kl, Klb, Kmt2d, Knl1, Knstrn, Kntc1, Kpna2, Kremen1, Kremen2, Krt81, Krt83, Krt86, L3mbtl4, Large1, Lenep, Lgi2, Lhfpl2, Lig1, Limk1, Lin9,
Lmnb1, Lmnb2, Lmo2, Lmod3, Lnx1, Lpxn, Lrig1, Lrp4, Lrp8, Lrrc32, Lrrc4, Lrriq1, Lrrtm2, Lvrn, Lynx1, Mab21l3, Mad2l1, Maf, Mafb, Mak, Mall, Maml3, Maoa, Maob, Map3k3,
Map7d2, Mapk13, Marchf3, Mark1, Mastl, Mbp, Mcm10, Mcm2, Mcm3, Mcm4, Mcm5, Mcm7, Mcm8, Mctp1, Mdc1, Mdga1, Med12l, Megf9, Melk, Mfap4, Mfrp, Mgat4a, Milr1, Minar1, Mis18a,
Mki67, Mlana, Mlxip, Mmachc, Mmd, Mme, Mmp10, Mmp12, Mmp2, Mmp27, Mmp3, Mmp8, Mmp9, Mms22l, Mnd1, Mns1, Mob3b, Mpzl1, Mpzl3, Mrap2, Mreg, Mrps6, Msh5, mt-Co3, mt-Nd4l,
Mtbp, Mtcl2, Mtfr2, Mtus1, Mxd3, Myadml2, Mybl2, Myom3, Mzt1, Naalad2, Nags, Nav2, Nbl1, Ncapd2, Ncapd3, Ncapg, Ncapg2, Ncaph, Ncf2, Ncoa6, Ncs1, Ndc1, Ndc80, Neat1, Nectin4,
Neil3, Nek2, Nemp1, Neurl1b, Nfib, Nfic, Nhsl1, Nim1k, Ninj2, Nkd2, Nkx3-2, Nostrin, Nova1, Npas1, Npas2, Nptx1, Nr1d1, Nr3c2, Nr6a1, Nsg1, Ntn1, Nuf2, Nup50, Nusap1, Oas2,
Oip5, Olfm1, Olfml2b, Orc1, Orc6, Osbp2, Oscar, Osr1, P2rx7, P4ha3, Paqr4, Paqr5, Parp8, Parpbp, Pask, Pbk, Pcdha1, Pcdha5, Pcdhb15, Pcdhb18, Pcdhb4, Pcdhgc4, Pcdhgc5, Pclaf, Pcp4,
Pde1b, Pdgfrl, Pdk3, Pdpn, Pdss1, Pdxp, Pgf, Phactr1, Phkg1, Phyhipl, Pik3ip1, Pimreg, Pkmyt1, Pla2g4a, Pla2g5, Plat, Plau, Plbd1, Plbd2, Plcxd2, Plcxd3, Plekhg1, Plekhh1, Plekhm1, Plk1,
Plk4, Plpp4, Plxdc1, Plxdc2, Plxnb3, Pmepa1, Pnp, Poc1a, Podxl, Poglut3, Pola1, Pola2, Pole, Pole2, Polq, Polr2j, Pou2f2, Pou5f2, Ppargc1b, Ppfia2, Ppl, Ppm1l, Ppp1r9a, Prc1, Prex1,
Prim1, Prkag3, Pros1, Prox1, Prox2, Prps1, Prr11, Prr12, Prrg4, Prrx1, Prune2, Psmc3ip, Psrc1, Ptgds, Ptges, Ptgs1, Pthlh, Ptpre, Pttg1, Purg, Rab17, Rab3ip, Rab40b, Rab43, Racgap1,
Rad51, Rad51ap1, Rad54b, Rad54l, Rad9b, Radx, Ranbp3l, Rangap1, Rarres2, Rasd1, Rbl1, Rbpj, Rdh10, Recql4, Reep4, Relt, Renbp, Reps2, Rere, Retreg1, Rexo5, Rfc2, Rfc3, Rfc4, Rfpl4b,
Rfwd3, Rfx8, Rgl1, Rgs16, Rgs22, Rgs3, Rgs8, Rhbdl2, Rhebl1, Ribc2, Ripor1, Rmi2, Rnaseh2a, Rnd3, Rnf144a, Rnf152, Rnf24, Rnf26, Rnft2, Rny1, Rora, Rpl39l, Rptn, Rragd, Rrm2,
Rsad2, Rspo3, Rtl9, Rtn1, Rtn4rl2, Rubcnl, Sack1d, Samd4b, Sap130, Sapcd2, Sat1, Scamp4, Scg2, Scg5, Scpep1, Sdc1, Selenop, Sema3e, Serpina5, Serpinb2, Serpind1, Serpine2, Serping1, Sft2d2, Sgo1,
Sh3pxd2b, Shcbp1, Shisa9, Shisal1, Shmt1, Sipa1l3, Sirpa, Sit1, Ska1, Ska3, Sla, Sla2, Slc10a5, Slc12a1, Slc16a2, Slc17a7, Slc22a1, Slc22a23, Slc26a2, Slc28a3, Slc29a1, Slc2a5, Slc31a2, Slc35e3, Slc35f2,
Slc36a1, Slc38a12, Slc39a8, Slc40a1, Slc43a3, Slc47a1, Slc4a10, Slc4a8, Slc5a9, Slc6a15, Slc6a17, Slc6a7, Slc7a2, Slc7a8, Slc9a1, Slco2a1, Slit3, Smad6, Smc2, Smim3, Smoc1, Smyd3, Snx10, Snx29, Sod2,
Sod3, Sost, Spa17, Spag5, Spata33, Spc24, Spc25, Spdl1, Spon1, Spry2, Srcap, Srpx2, Ssh2, St8sia4, Stag3, Stc1, Steap1, Steap2, Stil, Stmn1, Stmn2, Ston2, Stox1, Strip2, Stxbp5l,
Sult1b1, Sult1c2, Suv39h1, Svep1, Svil, Syn3, Synpo2l, Syt7, Tacc3, Tafa2, Tbx20, Tc2n, Tcf19, Tcn2, Tdo2, Tdrkh, Tec, Tedc1, Tedc2, Tekt3, Tfpi2, Tgfbr2, Thbd, Thbs4, Ticrr,
Timeless, Timp3, Timp4, Tlcd4, Tlr1, Tlr6, Tmc3, Tmeff1, Tmem150c, Tmem158, Tmem176a, Tmem176b, Tmem182, Tmem217, Tmem221, Tmem236, Tmem255b, Tmem97, Tnc, Tnfaip3, Tnfaip6, Tnfaip8l2, Tnfaip8l3, Tnfsf10, Tnfsf9,
Tnni3k, Tonsl, Top2a, Topbp1, Tph1, Tppp, Tpx2, Traip, Trim36, Trim9, Trip13, Troap, Tspan1, Tspan11, Tspan13, Tspan33, Ttk, Ttpa, Ttr, Tuba1a, Tuba1b, Tuba1c, Tubb3, Tubb4b, Tubg1,
Tubg2, Tyms, Ubald2, Ube2c, Ube2s, Ube2t, Uhrf1, Ulbp1, Unc5c, Vav3, Vegfb, Vrk1, Vwce, Wdfy4, Wdhd1, Wdr62, Wdr76, Wdr88, Wdr90, Wrap53, Wwc1, Xpnpep2, Xrcc2, Xrcc3, Zbtb7c,
Zc3h12d, Zcchc14, Zdhhc9, Zgrf1, Zmiz1, Zswim4, Zwilch, Zwint, Zyg11a

Study: GSE104288
